# Htt Knock-in mouse GSE19780 sample 769

Organism: Mus musculus
Source: Enrichr library Gene Perturbations from GEO
Set type: genes differentially expressed after knockdown, knockout, mutation or overexpression of the named gene
Resource: http://www.ncbi.nlm.nih.gov/geo/

Up-regulated or higher (364):
2010204K13Rik 2310076G05Rik 2810405F15Rik 3110039M20Rik 5830408B19Rik 9130230N09Rik 9930031P18Rik A330009N23Rik A830018L16Rik A930035E12RIK Dcc Acsl5 Actn1 Actn2 Adora2a AI593442 Ak5 Akap5 Alcam Ankrd6 Ankrd63 Ano3 Arg2 Arhgap33 Arhgap6
Arhgdib Arhgdig Arpp19 Arpp21 Asic4 B130021B11Rik B230209E15Rik B3gnt2 B830032F12 Basp1 BB086117 Bcl11b Bmper C030009J22Rik C030011L09Rik C230098O21Rik Ca11 Hpca Cacna1h Cacna2d3 Cacnb1 Cacnb2 Cacnb3 Cacng3 Cacng4
Camk2a Camkv Cartpt Cbln4 Cbr3 Ccnd2 Cd4 Cd68 Cdh13 Cdh9 Cdo1 Celf5 Celf6 Cerox1 Chd5 Chn1 Chrm1 Chrm4 Chst1 Chst11 Cnih2 Cnih3 Cobl Coch Col6a1
Cpne5 Cpne6 Cracdl Creg2 Crh Crip2 Crym Ctxn1 Cyb561 Cyp46a1 D130043K22Rik D430019H16Rik Dapk1 Dazl Dbn1 Dclk3 Ddit4l Ddn Dgat2 Dgkb Dkk3 Dlgap2 Dlgap3 Dlx1 Dlx5
Dlx6 Dmkn Drd1 Drd2 Dsel Dubr Dusp14 Ecel1 Efna3 Efnb3 Egr1 Egr2 Egr3 Egr4 Elapor1 Elfn2 Enc1 Epha4 Ephb6 Epop Erc2 Fam171a1 Fam241a Fat3 Fbxl2
Fhl2 Fnbp1l Foxg1 Foxp1 Foxp2 Fscn1 Gabra4 Gabra5 Gabrg3 Gask1b Gfra4 Glra2 Gm14290 Gm1976 Gm7334 Gng7 Gpc5 Gpr12 Gpr155 Gpr6 Gpr83 Gpr88 Gprin3 Grem2 Grm5
Gsg1l H2ac23 Hmgb3 Homer1 Hpcal4 Hrh3 Hs3st4 Htr2c Icam5 Ido1 Igfbp4 Igsf11 Inf2 Isl1 Jcad Junb Kcna4 Kcna5 Kcnb1 Kcnc2 Kcnf1 Kcnip2 Kcnj4 Kcnk2 Kcnq5
Kcns2 Kcnt2 Kcnv1 Kctd16 Khdrbs3 Klf16 Klhl13 Klhl2 Lamp5 Ldb2 Lhx2 Lhx8 Lin7b Lmo3 Lmo4 Lmo7 Lpl Lrrc4c Lrrc7 Lrrtm1 Lrrtm4 Ly6h Lzts3 Mal2 Man1a
Mast3 Matk Mchr1 Mdga2 Mef2c Meis2 Mgat5b Minar2 Mlip Mn1 Mpped1 Myh7 Myo5b Ncan Necab1 Necab2 Neto1 Neurl1b Neurod6 Ngef Nkain2 Arc Npas2 Npas4 Nr4a1
Nrgn Nrsn1 Nts Nucb2 Ociad2 Oprk1 P2ry12 Pak3 Pak6 Pantr1 Pcdh10 Pcdh11x Pcdh8 Pcp4l1 Pde10a Pde1b Pde2a Pde7b Pde8b Penk Pld3 Plekhg5 Plppr1 Plppr4 Pmepa1
Pnma2 Rbp4 Postn Pou3f1 Ppp1r1a Ppp1r1b Prickle2 Prkar2b Prkch Ptk2b Ptpn5 Ptprf Ptpro Ptprv Pxdn Qpct Rab3b Rab40b Rarb Rasd2 Rasgef1b Rasgrp1 Rasl10a Rem2 Rerg
Rgs11 Rgs14 Rgs2 Rgs4 Rgs9 Rhbdl3 Rimbp2 Rin1 Ripor2 Rnd3 Rnf150 Rprml Rxrg Scarb1 Scn3a Scn3b Scn4b Serpina9 Sertad4b Sertm1 Sgsm2 Sh2d5 Sh3gl3 Sh3rf2 Shb
Shc3 Shisa2 Shisa7 Shroom2 Slc10a4-ps Slc1a1 Slc24a4 Gda Slc35d3 Slitrk5 Smim48 Smpd3 Snx7 Sorcs2 Spata13 Spata2l Sst Sstr2 St6gal2 St6galnac5 St8sia3 Stk26 Stk32a Strn Stum
Stx1a Syndig1l Synpo Syt16 Syt5 Tac1 Tafa2 Tamalin Tanc2 Tbr1 Tdrp Tenm3 Tenm4 Tmeff1 Tmem121b Tmem158 Tmem179 Tmem191 Tox3 Tpd52l1 Trank1 Ttr Uchl1 Vgf Vstm2a
Vstm2l Vstm5 Vxn Wdr17 Wfs1 Wipf3 Wnt2 Ydjc Zcchc12 Zdbf2 Zdhhc23 Zfp365 Zfp804a Zswim6

Down-regulated or lower (235):
6330563C09Rik, 6430571L13Rik, 9530056K15Rik, 9630002A11Rik, A2m, A930018M24Rik, A930024E05Rik, Abca7, Abhd14b, Ablim3, Adcy1, Afap1l2, Agt, AI503301, Aifm3, Akain1, Akap12, Aldh1a1, Aldh1a2, Ank1, Dao, Appl2, Aqp6, Arhgef33, Arhgef37,
Armh4, Atoh7, Atp2a3, B330016D10Rik, B3gnt5, Barhl2, BB182297, Bend6, Bhlhe22, Bmp5, Boc, Btg1, C130075A20Rik, Ca15, Ca4, Ca7, Ca8, Ca9, Cacna1g, Cadps2, Calb2, Casq2, Cbln1, Cbln1os, Cbln3,
Ccdc120, Cdc42bpg, Cdh1, Cdh15, Cep72, Cep76, Cerk, Chd7, Chn2, Chst8, Cnksr3, Cnpy1, Cntnap4, Col18a1, Comp, Cox6b2, Cpne9, Crhr1, Crtam, Ctbp2, Ctxn3, Dact1, Dhrs11, Dner, Dusp10,
Dusp5, E130002L11Rik, Eml3, En2, Eomes, Eps8l2, Etv1, Exph5, Fam107b, Fam13a, Fat1, Fat2, Fgf7, Fzd1, Gabra6, Gcnt1, Gdf10, Ggact, Gli1, Gm15527, GM19346, Gm3579, Gm5083, Gpr22, Gprc5c,
Gria4, Grid2, Grin2c, Grm4, Hapln4, Hk2, Homer3, Hopx, Hpcal1, Hs3st1, Hsd11b1, Ier2, Ifitm10, Il16, Il20rb, Il22, Inpp5a, Rif1, Irs1, Irx3, Kank2, Kcng4, Kcnj12, Kcnk10, Kcnk3,
Khnyn, Kit, Lancl3, Lcat, Ldoc1, LHFP, Lhx1, Lhx1os, Lin7a, Lnx2, LOC100504423, Mab21l1, Maf, Mapk12, Marveld2, Metrn, Mirlet7b, Mpp4, Mreg, Mrgprf, Mtcl2, Mybpc1, Mybpc3, Neb, Neurod1,
Nhlh2, Nrep, Nrk, Nrn1, Olfm3, Patj, Pcp2, Pde5a, Pip5k1b, Pkib, Plcb4, Plekhd1, Plekho1, Polg2, Ppp1r17, Prdm8, Prr35, Psd2, Ptgds, Ptpn22, Ptprr, Pvalb, Pygm, Ret, Rgl3,
Rgs8, Rnd1, Rnf152, Rnf182, Rps6ka1, Samd14, Sap30, Sema4g, Serinc2, Serping1, Shf, Shisa6, Skor1, Slc13a4, Slc1a6, Slc22a4, Slc47a1, Slc6a20a, Smpx, Sowahb, Spag1, Sphkap, Sptssb, Srrm4os, St18,
St6galnac4, St8sia5, Stap2, Steap2, Stk17b, Stmn2, Sycp1, Syt9, Tanc1, Tenm1, Tfap2b, Timp4, Tle2, Tmem108, Tmem132c, Tmem163, Tmem178, Tmem25, Tmem51, Tmtc4, Tnfrsf12a, Tprn, Trim67, Trmt9b, Tspan4,
Tspan9, Tuba8, Uncx, Zfp385c, Zfp521, Zfpm2, Zic1, Zic2, Zic3, Zic5

Study: GSE19780
